Mosapride-30 mg/kg in CMC-Rat-Intestine-3d
Rattus norvegicus, Enrichr library DrugMatrix

Set type: genes differentially expressed in rat or human cells and tissues after a compound
Resource: https://ntp.niehs.nih.gov/drugmatrix/

Up-regulated or higher (285):
Acadvl Acta2 Adh1c Ak3 Akr1a1 Akr1b15 Akr7a3 Aldh18a1 Amy2-ps2 Ap2m1 Apoo Arf4 Arhgap21 Arid2 Arl8b As3mt Atad3a Atp2b1 Atp5f1c Atp5f1d Atp5mf Baz1b Bckdhb Bpnt1 C13h1orf116
C1qa C1qb C1qbp Calm3 Camk2b Cavin3 Ccdc47 Ccl11 Cdc50b Cebpd Cela1 Cert1 Cfl1 Cipc Cldn7 Clps Cnn1 Coa5 Col6a3 Commd8 Comtd1 Cops9 Cox18 Cox19 Cox5a
Cpa1 Cpb1 Cr1l Ctrl Cuta Cyp51 Ddc Ddx1 Depp1 Dgat1 Diaph1 Dnajb3 Dohh Dynll1 Dyrk2 Ece1 Eef2 Eif2s1 Eif3g Eif4a1 Eif4g2 ELA2 Eln Emc3 Etf1
Etnk1 Fabp1 Fam111a Fam120a Fcgrt Flna Fxr2 Fzd5 Gda Gnb1 Gp2 Gpx2 Grhpr Gsta2 Gstp1 Gtf2h3 H1f0 Hcfc1r1 Hdac1 Heph Hip1r Hmga2 Hmgb2 Hmgn1 Hprt1
Ibsp Ifngr1 Igfbp5 Immt Impa1 Ip6k1 Isyna1 Itpa Jchain Jup Kank1 Kcna2 Kcnn4 Kdelr2 Klf4 Kmt2b Kmt5c Lamp1 Lamtor1 Laptm4b Larp7 Ldha Ldhal1 LOC366772 LOC690109
Luc7l2 Lypla2 Manf Marchf6 Marf1 Mavs Mcrip2 Mdh2 Mgp Micos10 Mif Mpnd Mpp1 Mrpl16 Mrpl17 Mrpl21 Mrps30 Mtarc2 Muc2 Myadm Myh11 Ndufa3 Ndufa5 Ndufb10 Ndufb11
Ndufb8 Ndufs2 Ndufs7 Ndufv2 Nedd4 Nedd8 Cbfb Nipsnap3a Nme1 Nme2 Nomo1 Nsun2 Ola1 Pabir1 Pacc1 Pan3 Papss2 Pccb Pdlim1 Pdlim3 Per1 Pfdn1 Pigr Pitpnm1 Pla2g1b
Plac8 Pmpca Ppa1 Ppp1r1b Ppp3r1 Prdx1 Prkci Prpsap2 Psma4 Psmb9 Psmc2 Psmc4 Psmd2 Psme1 Psme2 Ptgr1 Pts Pycard Rbbp6 Rbm8a Rexo2 RGD1563521 RGD1564906 RGD1565157 Rhog
Rnf128 Rnf19a Rpl23 Rpl29 Rpl32 Rpl6 Rps10 Rps11 Rps15 Rps17 Rps20 Rraga S100g Scoc Sdcbp Sdhb Sec31a Selenom Serbp1 Serp1 Sert1 Slc12a2 Slc25a45 Slc40a1 Slc4a4
Slc50a1 Slpi Smad5 Smtn Snrpb Snw1 Sod2 Sparc Sparcl1 Sptbn1 Srrm2 Ssr2 Stt3b Sub1 Swi5 Sycn Tagln Tagln2 Tardbp Tcp1 Tfam Tff1 Tff3 Tgoln2 Thap4
Tle5 Tmed7 Tmed9 Tmem134 Tmem176a Tmem256 Tmem50a Tmem51 Tns1 Tpm2 Tppp3 Trappc10 Trappc13 Trappc6a Tsc22d1 Tspan1 Tubb5 Uba2 Ucp2 Ufsp2 Ugdh Ugt2b7 Uqcrh Usp14 Usp33
Usp5 Vegfa Vim Washc3 Wbp2 Xpo7 Ywhah Zfand6 Zfp36l2 Zg16

Down-regulated or lower (315):
Aadac, Abcb6, Abi1, Acaa1b, Acaa2, Acox1, Acsl3, Acsl5, Actr10, Ada, Adam10, Adnp2, Adora3, Adtrp, Afg3l2, Agpat1, Ahcy, Aifm1, Akr1c14, Alb, Aldh3a2, Ankrd13c, Anpep, Ap1ar, Ap3m1,
Apoa1, Aqp7, Arf5, Arhgap18, Arl6ip5, Arpc1a, Asxl1, Atp5mc1, Atp5mc2, Atp5mc3, Atp5pb, Atp5po, Babam2, Bri3, Brox, Bst1, Btbd1, Btf3, C13h1orf115, C17h6orf62-ps1, C18h18orf32, C1h9orf85, Calm2, Calml4, Camk1,
Camk2n1, Canx, Capn15, Casp1, Casp7, Ccl2, Ccni, Ccs, Cd36, Cdc42, Cdc50a, Cdh1, Cdh17, Cdhr5, Cds1, Ceacam1, Cept1, Cgref1, Chchd3, Ciao2a, Cldn3, Clpx, Cmpk1, Cnih4, Commd6,
Comt, Copa, Cope, Copg1, Cops2, Cops4, Cox7b, Cs, Csde1, Ctss, Cubn, Cul3, Cyb5b, Cycs, Cyp1a1, Cyp3a18, Cyp3a9, Dapk1, Dctpp1, Ddx27, Ddx6, Dek, Dgat2, Dhrs11, Dnase1l3,
Dnpep, Dpp4, Dpyd, Dram2, Dstn, Si, Eef1b2, Eef1e1, Egln1, Eif4e, Eif4e2, Enpep, Epcam, Ephx2, Erlin1, Faap24, Fabp2, Fat1, Fbxl3, Fbxl5, Fbxw5, Fgf9, Fhl1, Fos, Frk,
Fth1, G3bp2, Gabarap, Gdi2, Ghdc, Gk, Glod5, Gmppa, Guk1, Hacd2, Hadh, Hadhb, Hikeshi, Hipk1, Hnrnpa1, Hnrnpm, Hopx, Hpgd, Hrg, Hrk, Hsbp1, Hsd17b2, Hsd17b6, Hspa8, Hspe1,
Idh3g, Ifit1, Inhbe, Irf7, Itgb1, Jun, Kgd4, Kiaa1191, Pnp, Krcc1, Lcp1, Lgals3, Litaf, LOC120101643, LOC685548, Lsm5, Ltbp4, Lyz2, Maf1, Mag, Mal2, Maob, Mgat3, Mmp2, MOBKL2B,
Mpc1, Mrpl15, Mrpl28, Mrpl53, Mrpl9, Mrps23, Mrps33, Mrps5, Ms4a7, Muc13, Muc17, Myh9, Ndrg1, Nlgn2, Nnt, Npc2, Nptxr, Nubp1, Nudt18, Oas1k, Otc, P4hb, Papss1, Pawr, Paxip1,
Pbld1, Pck1, Pdia4, Pecr, Pef1, Perp, Pgap6, Pgk1, Pgrmc1, Phb2, Pisd, Pkig, Plec, Plekhb2, Plin3, Plpbp, Plpp2, Plrg1, Pmp22, Pnpla2, Pnrc2, Pop5, Popdc2, Ppp1cc, Ppp4r3a,
Prap1, Prelid1, Prps1, Psma2, Rab11b, Rab17, Rack1, Ran, Rb1, Retsat, Rhoc, Rnf114, Rnf7, Rnh1, Rpl10a, Rpl12, Rps19, Rps8, Rpsa, RT1-Da, RT1-DMb, Samd9, Sar1b, Scarb1, Scn4a,
Sdhd, Sec22b, Selenof, Selenop, Sephs1, Sephs2, Slc16a3, Slc25a10, Slc25a3, Slc31a1, Slc39a4, Slc3a1, Slc46a1, Slc5a1, Smim14, Smim7, Snx3, Srsf5, Stap2, Stk10, Sypl1, Sytl2, Tacr1, Tbca, Tent4b,
Tfg, Thada, Timm10, Tjp1, Tm4sf4, Tm9sf2, Tmed2, Tmem141, Tmem147, Tmem14c, Tmem183a, Tmem205, Tmem86a, Tmod1, Tmpo, Tnc, Tnip1, Tpm4, Tprg1l, Tspan3, Tubb4b, Txn1, Txndc12, Txndc15, Ube2b,
Ube2j2, Ube2l6, Ugp2, UGT1A6, Upp1, Use1, Uso1, Vmp1, Vps29, Vps36, Vps51, Wsb2, Xpo1, Zbtb7a, Zfp707l1
